Asian Zika Isolate Significantly GSE149775 1
Homo sapiens, Enrichr library RNAseq Automatic GEO Signatures Human

Study: GSE149775
Set type: genes differentially expressed between conditions of a GEO RNA-seq study

Up-regulated or higher (250):
SYT13, CTSF, DOCK6, PTPRU, RNASET2, TFAP2A, TBX4, ABCC6P1, AIFM3, ANPEP, HHEX, DHDH, DDB2, PPP1R1B, ALOX12B, PLPP2, RFLNA, IGF2, FGFR4, FBLN2, LETMD1, DNAJC4, HHIPL1, CRYBG2, EPHA8,
OCA2, EML3, COL1A1, SIDT2, CLDN3, CACNA1G, DOC2A, ARHGAP8, JAG2, PIR, RGS10, VCAM1, HLA-E, COL23A1, ABLIM3, SMIM10L2A, CRIPTO3, FGFR3, RP11-251G23.2, SEMA3B, ATP8B3, EMID1, GPRIN2, ELL3, TBC1D10C,
ABTB1, GTF2A1L, FBXO2, KIRREL2, BTG2, RRAS, FGF1, GLIS1, NPIPB6, TRIM47, DGKA, MVP, GRIN2D, IFITM10, C11orf71, PDE2A, IRF5, ADAMTSL4, GRIK4, HSPB7, TAP1, WNT4, ADA, SSPOP, ITGA7,
AGRN, TMEM42, VPS37D, CSTL1, WIPF3, RHCE, ENO3, SRGAP3, MROH5, LDHD, USH1G, TRIM16L, RINL, COL8A2, CILP2, FSCN3, BBC3, NAGS, TMEM54, LINGO3, KIF17, HAPLN3, GDF9, ELFN1, SCRN2,
OPTN, RASGRP2, JAKMIP3, FSTL3, PSMB8, PTPRH, SHFL, COL7A1, CDH23, COL9A3, HSD17B8, ELFN2, CCL2, NHLH2, PODNL1, C8orf88, PLCH2, DLL3, SCX, NDRG1, IRF9, CCNB1IP1, MAP3K6, TNXB, ATP1B2,
PTGDS, ITPR3, CDK18, VWA5B1, STAC, CAPN12, PHLDA3, ABCC3, AHNAK2, CD72, ADAMTS2, PIK3CD, CAMKV, CDKN1A, TCIM, MYCBPAP, JAK3, SLIT1, HSD17B6, TH, PRSS22, PLCD3, NFKB2, POLL, QPCT,
MMEL1, HES7, PIWIL2, DPT, NOTCH1, SYCE1L, FDXR, BHLHE40, TAFA5, ICAM1, FNDC5, PHYHIP, INPP5D, SEPTIN4, NUDT7, UNC93B1, TMC6, NME3, PLXND1, EPS8L2, TNNT1, ICAM5, C7, IGDCC4, RARG,
IFI30, H2AC25, CEBPD, TLE6, RIN1, DALRD3, PPM1N, ZP3, THBS4, ELAPOR1, CRTAC1, BAIAP3, COL9A2, ADORA2B, LOXL4, PLCD1, RELB, FMNL1, MOCOS, DENND1C, SPATA18, CDH3, MATN3, RYR1, GLS2,
KCTD19, RP4-734P14.4, UQCRHL, PDE4A, COL6A1, GAA, OGDHL, PTGES, SCN4B, HOXD11, HBQ1, COL26A1, PPM1M, PTGER1, AC024592.12, MRC2, EVA1B, CTSH, C1S, HELZ2, LLGL2, C1QTNF12, ACHE, TESMIN, DKK3,
ATP2A3, GDF15, FNDC11, LRRN2, BUB1B-PAK6, DDIT3, COL6A2, AC007325.2, TM7SF2, IL32, PTH1R, PGGHG, TK2, MTND5P1, PALM3, TMEM59L, TMEM130, SLC66A3, ALS2CL, SPINT2, FUT5, KREMEN2, FAM131C, WNT10A, IER5

Down-regulated or lower (250):
AC090094.1, AC096949.1, ADAM12, ADAT3, ARF6, ASF1B, ASNS, ATP6V0A2, BACH2, BARD1, BAZ1B, BEND3, BMAL1, BUB1B, C1QTNF9, C8orf48, CASP2, CCNA2, CCNE1, CDC25A, CDC45, CDC6, CDCA5, CDCA7, CDH2,
CEBPG, CENPI, CENPK, CENPL, CENPM, CENPN, CENPO, CENPP, CEP41, CEP76, CFAP107, CHAC1, CHAC2, CHAF1A, CHAF1B, CHEK1, CICP16, CLSPN, COL6A6, CRACD, CYCS, CYP4F29P, DGCR5, DHCR24, DHFR,
DHX9, DNAH10, DNAJC9, DNMT1, DOK3, DPF1, DSCC1, DSN1, DTL, DYNC2I2, E2F1, E2F2, E2F3, E2F7, E2F8, EFNB2, ENTPD7, EXO1, FAIM, FAM221B, FANCA, FANCD2, FBXO5, FEN1, FIRRM,
FKBP5, FMC1-LUC7L2, GARS1, GINS1, GINS2, GINS3, GINS4, GJC1, GMNN, GPR75-ASB3, GPT2, GTF2I, GTF3C6, H2AZ2, H3C6, HAUS8, HIPK2, HMGB1, HMGB3, HNRNPM, HROB, HSPE1-MOB4, IPO9, KCND3, KIAA1549,
KIAA1549L, KIF24, KIF4A, KIFC1, KPNA2, LBR, LMNB1, LMNB2, LRR1, LRRC4, MAD2L1, MAGOHB, MARCKS, MASTL, MCM10, MCM2, MCM3, MCM4, MCM5, MCM6, MCM7, MCMBP, MELK, MINDY4, MND1,
MSANTD3-TMEFF1, MTFR2, MTHFD2, MYB, MYBL2, MYCBP, NASP, NCAPD3, NCAPG2, NCAPH, NCOA5, NDC80, NEIL3, NET1, NPIPB3, NSD2, NTNG1, NUDT15, NUP50, OIP5, ORC1, ORC6, PASK, PCLAF, PCNA,
PEDS1-UBE2V1, PEG10, PGP, PIGW, PIK3R3, PKIA, PKMYT1, PMAIP1, POLA2, POLE2, PSAT1, PSMC3IP, PSMD1, RACGAP1, RAD51, RAD51C, RAD54L, RBBP4, REC8, RECQL4, REEP1, RFC3, RFC4, RFC5, RFWD3,
RIPK1, RMI2, RP11-330M2.4, RP11-359E7.3, RP11-449H3.3, RP11-474G23.1, RP11-486O13.5, RP11-561B11.2, RP11-613M10.9, RP11-673C5.1, RP11-746P2.3, RP3-382I10.7, RP4-740C4.5, RRM1, RRM2, SCNN1G, SETMAR, SGK1, SGO1, SHCBP1, SHROOM3, SKA1, SKA2, SKA3, SLC1A4,
SLC6A2, SLC7A5, SLC7A6, SMC1A, SORT1, SPA17, SPC24, SPC25, SPDYE10, SPDYE16, STMN1, STS, TAF5, TCF19, TEDC1, TET3, TICRR, TIMELESS, TK1, TLE4, TMEM131L, TMEM179, TMEM229A, TMEM237, TMPO,
TRAPPC10, TYMS, U2AF1, UBE2N, UBE2T, UBR7, UBTD2, UGGT1, UHRF1, VIP, WDR62, WDR76, WEE1, XRCC2, XRCC3, XYLB, YWHAB, ZFP91-CNTF, ZNF367, ZNF625, ZNF713, ZNF726, ZNF826P, ZNF98, ZWINT
